Gene set: SLC5A11
Species: Homo sapiens
Database: Harmonizome dataset LINCS L1000 CMAP CRISPR Knockout Consensus Signatures
Description: solute carrier family 5 (sodium/inositol cotransporter), member 11. Cotransporters, such as SLC5A11, represent a major class of proteins that make use of ion gradients to drive active transport for the cellular accumulation of nutrients, neurotransmitters, osmolytes, and ions Roll et al. (2002) [PubMed 12039040].[supplied by OMIM, Mar 2008] (NCBI Entrez Gene Database, 115584)
Link: https://ncbi.nlm.nih.gov/gene/115584
Set type: gene perturbation
Association: gene-gene associations by differential expression of gene A following perturbation of gene B
Measurement: gene expression by L1000 assay

Increased expression (248):
HSPA1A, KRT19, TFPI2, ADIRF, MAGEA3, IRS2, ATF3, RIN2, GNG11, NR4A2, CPM, UTP14A, ASNS, STK10, XPNPEP1, G0S2, SCGB2A1, CPB1, SIK1, PFKFB3, SLC7A11, GULP1, BTG1, RGS1, MDK,
ABCF1, FOSB, KRT18, MAGEA12, BIRC3, NR4A1, EPCAM, ARHGEF7, EGR1, SCGB1D2, GALNT14, CRISP3, SERPINB2, CD93, TSC22D1, MUC16, SLC39A8, PELO, MID1, LEF1, PDK4, MSLN, ZNF331, SLPI, EHD3,
SLC3A1, CHAC1, ACLY, MAP4K4, HERC6, PIP, CLU, MGLL, ADAMTS1, DUSP5, PSAP, DNAJB1, KCNK3, MMP7, CRK, TIPARP, RGCC, ZHX2, RAB13, WDR45, H2BC5, IRAK1, MAGEA1, ROBO1, TM4SF1,
PRAME, PPP1R15A, TCIM, MITF, MEIS1, H2AC8, PLAAT3, GADD45A, HNRNPA1, IFI16, DEFB1, VWF, NBL1, PABPC4, AKAP12, CDR2L, MCM2, STC2, DUSP1, STX4, CYP4B1, ZC3HAV1, ADD3, HSPA4, ATP6V1C1,
ARG2, HSPH1, BRD7, KLHL24, HCRT, GALC, IL6, CHMP4A, FXYD3, BICC1, C14orf132, CD163, NAV3, ZNHIT6, UBR7, LAMB1, THAP9-AS1, ISG20, ZNF165, EPRS1, CFB, FOSL2, ESR1, APOBEC3B, PCDH9,
DDIT3, UPF3B, CYP1B1, VCAM1, ETNK1, SCGB2A2, MAGEA4, MAPK1IP1L, STX18, FTH1, EIF5, KRT15, BIRC2, MLLT11, EDNRA, PTGER2, ERCC5, MAFB, CLGN, IL13RA1, PLK2, SEMA6A, PNN, VGLL4, XK,
NPC1, ZKSCAN1, RGS5, CITED2, NPC2, WWC1, NEU1, TPP2, SGK1, BLVRB, HSPA6, SP100, MACO1, TFF1, BRD4, NPTXR, SPON1, MYOF, SYBU, MAGED2, H2AC6, EFHC1, SNAPC1, EHF, NSDHL,
MX1, DEPTOR, OSR2, FOXF1, KLF9, NUDT9, C5AR1, SLC22A4, ARMCX3, IFI44, SUSD6, PPP2R5A, HERC5, EIF5A, SLC16A6, OGT, CRYAB, LRRC32, ATP9A, MYC, EEF1D, CIAPIN1, NXN, PPID, GCLC,
ANO1, RXYLT1, TNIP1, TRIM38, MAP1LC3B, GALNT7, C2CD2, RIT1, MNS1, HECA, ELF4, ELAPOR1, HSPA2, OGFRL1, PRSS3, GLA, TLE1, PELI1, CENPE, SGPL1, MYLIP, HSPB8, MNDA, ZBTB35, AGO2,
CTBP2, NID2, TRIM29, RND3, SFRP1, ARNT2, SUV39H1, SOX17, NCOA1, ANGPT2, CPSF6, PTCH1, WBP1L, EXT1, WFDC2, ADIPOQ, VAMP8, MSMB, CCN2, RGS13, DDX3X, RTCA, SEPTIN11

Decreased expression (250):
POSTN, LMO3, GSTT1, HOPX, SELENOP, S100A7, DPYD, POLE2, HPGD, S100A10, CEP15, NUSAP1, DMD, TMEM45A, CXCL14, FABP7, ACAA1, CD200, PCSK1N, SDC1, TUBB2A, RNF128, LSM5, TIMP3, CADM1,
CD59, SLC6A14, PWP1, XPO7, TMT1A, PI3, MDFIC, FST, PLOD2, PGAM1, FBP1, F5, PEBP1, ITIH2, SPARC, DHFR, SPTSSA, SPINK5, CHI3L1, KDM5D, EFEMP1, TCTA, ATP5F1D, FAM3C, SDC2,
RNH1, ACTA2, DENND1B, SPRR1B, PNMA2, DAPK1, HSDL2, GNG10, CKAP2, HSD17B6, ARL5A, PCLAF, HNMT, GLO1, CSTB, THBS2, GGCT, BPHL, CRLF1, DCXR, PRDX3, SLC16A1, KRT1, ANP32E, CPVL,
LY6D, NFATC3, PTPRZ1, THOC7, PCP4, TMSB15A, ATP11B, RUBCNL, S100B, H2AX, PIPOX, RPL36, GAP43, CRYBG1, COMT, MYCN, LPCAT1, KCNJ15, VWA1, ANXA10, DUOX2, ALDH3A2, UBE2N, CRIP2, SERPINB3,
SPINK2, AMD1, NQO2, PRDX2, POLR2L, VSNL1, TNFSF13, TSPAN4, UQCRC1, CALR, PKM, GIPC1, IL32, ZIC1, MMP12, SERPIND1, MPZL2, SGCB, CTSH, RAB38, TM7SF2, ARL6IP1, NELL2, GLB1L2, ACSL5,
CALML5, ADORA2B, CEMIP, ACADM, BIRC5, MICU2, SUCLG2, MYBPC1, PHLDA2, GSTA4, NUDT11, SCRG1, FKBP1B, P4HB, UNG, SPOCK1, PLS3, AKAP1, NDFIP1, NNAT, DNAJB9, ACP6, CREB1, APOH, CA9,
VPS72, CCNE2, DCUN1D4, TXNDC9, SERPINB4, TUBB4B, PLN, PAH, PON3, RAPSN, AK4, BNIP3L, NHS, SEC23A, FMO5, GAMT, ECHDC2, CXCL9, SGPP1, ABCC3, TNC, RTN2, DTYMK, SYNJ2, PMEPA1,
DEFB4A, SLC2A4RG, CHD1L, C4BPA, CALB1, CD164, ATP6V0E2, TPI1, FCGBP, NCAPD3, PSD3, KRT2, HAL, FASN, ISCU, CD58, EPHB4, AHCYL2, FABP1, PPA1, CHI3L2, ELP1, MARCKSL1, NDUFA5, SPEN,
ASF1A, ACO1, CHPF, CCL20, GNAO1, PFKL, ENO2, FGG, FGL2, PBX3, DSTN, SLC66A2, OBSL1, MRPL36, PLK1, DHCR24, ITGB1BP1, LYZ, SERPINF2, TUBB2B, CCNC, SEPTIN10, NANOG, SLC37A4, RPS5,
CFI, ANKRD46, SPRR1A, IMPA2, FAM162A, BAG2, RAB25, RCAN2, LPXN, GTPBP8, MS4A1, XIC, SCD, MSRB1, KDELR2, ATP5PF, ASGR2, ANXA6, POLR1D, CYP4A11, PTPRO, COCH, ALB, PGC, KLHDC8A
